Gene set: CPC001 VCAP 24H-bmy 14802 hydrochloride-10.0
Species: Homo sapiens
Database: Enrichr library LINCS L1000 Chem Pert
Set type: genes differentially expressed after treatment with a drug or compound
Resource: https://clue.io/

Up-regulated or higher (5):
- STAMBP (STAM binding protein)
- JADE2 (jade family PHD finger 2)
- BCAT1 (branched chain amino acid transaminase 1)
- CROCC (ciliary rootlet coiled-coil, rootletin)
- APBB2 (amyloid beta precursor protein binding family B member 2)

Down-regulated or lower (12):
PIP, COPS8, WNT7A, PPP1R14B, YME1L1, BBIP1, L1CAM, KCNK5, MLNR, LDB3, EDA2R, WSB2
